Experiment: linc1454 experiment 113
Species: Mus musculus
Database: LncRNA2Target, expression changes after lncRNA knockdown or overexpression

Genes that go up (68):
- 9530036O11Rik (RIKEN cDNA 9530036O11Rik)
- Abhd8 (abhydrolase domain containing 8)
- Apol9b (apolipoprotein L 9b)
- Atp6v0e2 (ATPase, H+ transporting, lysosomal V0 subunit E2)
- Atxn7l3b (ataxin 7-like 3B)
- AU040320 (expressed sequence AU040320)
- B4galt3 (UDP-Gal:betaGlcNAc beta 1,4-galactosyltransferase, polypeptide 3)
- Bfar (bifunctional apoptosis regulator)
- Bin1 (bridging integrator 1)
- Cacfd1 (calcium channel flower domain containing 1)
- Calcr (calcitonin receptor)
- Ccm2 (cerebral cavernous malformation 2)
- Cd274 (CD274 antigen)
- Cep350 (centrosomal protein 350)
- Cthrc1 (collagen triple helix repeat containing 1)
- Eola1 (endothelium and lymphocyte associated ASCH domain 1)
- Fam89a (family with sequence similarity 89, member A)
- Foxj1 (forkhead box J1)
- Fut10
- Gbp2 (guanylate binding protein 2)
- Gcnt1 (glucosaminyl (N-acetyl) transferase 1, core 2)
- Grcc10 (gene rich cluster, C10 gene)
- H2-D1 (histocompatibility 2, D region locus 1)
- H2-Q2 (histocompatibility 2, Q region locus 2)
- H2-Q7 (histocompatibility 2, Q region locus 7)
- H2-T23 (histocompatibility 2, T region locus 23)
- Ifi27 (interferon, alpha-inducible protein 27)
- Ifi27l2a (interferon, alpha-inducible protein 27 like 2A)
- Ifit1 (interferon-induced protein with tetratricopeptide repeats 1)
- Ift25 (intraflagellar transport 25)
- Irgm2 (immunity-related GTPase family M member 2)
- Itm2c (integral membrane protein 2C)
- Jmjd6 (jumonji domain containing 6)
- Kdm7a (lysine (K)-specific demethylase 7A)
- Lpin2 (lipin 2)
- Mmgt2 (membrane magnesium transporter 2)
- Nr1h3 (nuclear receptor subfamily 1, group H, member 3)
- Nr6a1 (nuclear receptor subfamily 6, group A, member 1)
- Nrxn1 (neurexin I)
- Nudt11 (nudix hydrolase 11)
- Parp10 (poly (ADP-ribose) polymerase family, member 10)
- Pdzk1ip1 (PDZK1 interacting protein 1)
- Plin2 (perilipin 2)
- Psme2 (proteasome (prosome, macropain) activator subunit 2 (PA28 beta))
- Ptpn14 (protein tyrosine phosphatase, non-receptor type 14)
- Pxdn (peroxidasin)
- Rab19 (RAB19, member RAS oncogene family)
- Reep2 (receptor accessory protein 2)
- Rgs17 (regulator of G-protein signaling 17)
- Rnf169 (ring finger protein 169)
- Rtl6 (retrotransposon Gag like 6)
- Rtl8c (retrotransposon Gag like 8C)
- Rtp4 (receptor transporter protein 4)
- Sall2 (spalt like transcription factor 2)
- Sema4c (sema domain, immunoglobulin domain (Ig), transmembrane domain (TM) and short cytoplasmic domain, (semaphorin) 4C)
- Smurf2 (SMAD specific E3 ubiquitin protein ligase 2)
- Sp110 (Sp110 nuclear body protein)
- Stbd1 (starch binding domain 1)
- Stx18 (syntaxin 18)
- Susd4 (sushi domain containing 4)
- Syt13 (synaptotagmin XIII)
- Tap1 (transporter 1, ATP-binding cassette, sub-family B (MDR/TAP))
- Tax1bp3 (Tax1 (human T cell leukemia virus type I) binding protein 3)
- Tor4a (torsin family 4, member A)
- Trim21 (tripartite motif-containing 21)
- Trim30a (tripartite motif-containing 30A)
- Zcchc18 (zinc finger, CCHC domain containing 18)
- Zkscan3 (zinc finger with KRAB and SCAN domains 3)

Genes that go down (184):
2410002F23Rik, 2410004B18Rik, Aatk, Acacb, Aco1, Acot9, Acsbg3, Acsl1, Adss, AI467606, Akap1, Alg13, Alkbh3, Ankrd35, Arcn1, Arl5c, Arnt, Asb8, Atf1, Atf6, Atpaf1, B4galt7, Bbs4, Bcap29, Bloc1s4,
C1qbp, Cbx3, Ccnb1, Cds1, Cdyl, Cfl2, Chchd4, Cltb, Cnot7, Cobl, Commd10, Cs, Csnk2a1, Cstf2, Ctsl, Cul5, Dbf4, Dbr1, Dcun1d4, Ddx43, Dipk1a, Dlgap3, Dnaja3, Dnajc21, Dock5,
Dtwd2, Dus4l, Eif1a, Eif2s1, Eif2s3x, Enox1, Eprn, F3, Fam114a1, Fbxo15, Fkbp5, Fntb, Gabpa, Gemin2, Gemin6, Ghitm, Gorab, Gpr160, Gpt2, Grhl1, Gsr, H19, Heatr3, Herc4, Hnf1a,
Ing5, Ipo11, Ipo7, Irag2, Itgae, Itpka, Jarid2, Kat2b, Kat6b, Kctd20, Kctd5, Klf3, Lima1, Lrrc40, Ltbp1, Mael, Manba, Mast2, Med18, Mindy1, Mis18bp1, Morc1, Mpc1, Mpdu1, Mpv17l,
Mrpl40, Mycn, Mylpf, Myo19, Nanp, Ncoa4, Net1, Nf2, Nfatc2ip, Nlrp4f, Nop56, Nosip, Npl, Nr0b1, Nup160, Nup42, Oard1, Ooep, Otud6b, Pcgf6, Pdgfc, Phlda2, Plk3, Ppp1r21, Ppp2r3c,
Prelid3b, Psma8, Rbm48, Rbmxl2, Rfwd3, Rnf125, Sack1d, Sall1, Sbno1, Scfd2, Sec23ip, Sgo1, Ska3, Slc20a2, Slc25a12, Slc30a7, Slc32a1, Slc39a6, Slc5a11, Smarcad1, Smim13, Sod2, Specc1, Ssbp4, St3gal4,
Stk35, Suv39h2, Tada2a, Tars1, Tbc1d15, Tbx3, Tdrd12, Tet2, Thumpd3, Tiprl, Tpd52l1, Trappc11, Trim2, Ttc39b, Twf1, U2af1, Ubr3, Ubxn2a, Ufl1, Unkl, Usp14, Usp22, Usp46, Usp8, Usp9x,
Wdr1, Wfs1, Yes1, Zbtb8a, Zfp296, Zfp42, Zfp710, Zmym3, Znrf2
